AC-85-MR73_10uM
Homo sapiens, Harmonizome dataset NIBR DRUG-seq U2OS MoA Box Gene Expression Profiles

Dose=10uM, Xylometazoline, alpha2C-Adrenoceptor Agonists;alpha2B-Adrenoceptor Agonists;alpha2A(2D)-Adrenoceptor Agonists targeting ADRA1B, ADRA2A, ADRA2B, ADRA2C (Novartis, 5709)

Link: https://pubchem.ncbi.nlm.nih.gov/compound/5709
Set type: drug perturbation
Association: gene-drug perturbation associations by differential expression of gene following drug perturbation
Measurement: gene expression by RNA-seq

Increased expression (27):
- RPS15 (ribosomal protein S15)
- KRT17 (keratin 17)
- TIMP1 (TIMP metallopeptidase inhibitor 1)
- RPL28 (ribosomal protein L28)
- MRPL13 (mitochondrial ribosomal protein L13)
- APRT (adenine phosphoribosyltransferase)
- LGALS1 (galectin 1)
- RPL18 (ribosomal protein L18)
- COX6B1 (cytochrome c oxidase subunit 6B1)
- SNRPB (small nuclear ribonucleoprotein polypeptides B and B1)
- COX8A (cytochrome c oxidase subunit 8A)
- S100A6 (S100 calcium binding protein A6)
- NT5C (5', 3'-nucleotidase, cytosolic)
- S100A9 (S100 calcium binding protein A9)
- WDR46 (WD repeat domain 46)
- ELOB (elongin B)
- MZT2B (mitotic spindle organizing protein 2B)
- RPS5 (ribosomal protein S5)
- RPL36 (ribosomal protein L36)
- GADD45GIP1 (GADD45G interacting protein 1)
- FAAP20 (FA core complex associated protein 20)
- HSPB1 (heat shock protein family B (small) member 1)
- NDUFAF3 (NADH:ubiquinone oxidoreductase complex assembly factor 3)
- MDK (midkine)
- RPS19 (ribosomal protein S19)
- ROMO1 (reactive oxygen species modulator 1)
- COX5B (cytochrome c oxidase subunit 5B)

Decreased expression (38):
- RTN4 (reticulon 4)
- PCLAF (PCNA clamp associated factor)
- MTHFD2 (methylenetetrahydrofolate dehydrogenase (NADP+ dependent) 2, methenyltetrahydrofolate cyclohydrolase)
- RAN (RAN, member RAS oncogene family)
- LRRC37B (leucine rich repeat containing 37B)
- FBXO28 (F-box protein 28)
- MAGED1 (MAGE family member D1)
- EID1 (EP300 interacting inhibitor of differentiation 1)
- RXYLT1 (ribitol xylosyltransferase 1)
- ZNF268 (zinc finger protein 268)
- EIF1 (eukaryotic translation initiation factor 1)
- BNIP2 (BCL2 interacting protein 2)
- LSM5 (LSM5 homolog, U6 small nuclear RNA and mRNA degradation associated)
- TAF9 (TATA-box binding protein associated factor 9)
- SRSF3 (serine and arginine rich splicing factor 3)
- NPM1 (nucleophosmin 1)
- TYW3 (tRNA-yW synthesizing protein 3 homolog)
- SUMO2 (small ubiquitin like modifier 2)
- UBE3A (ubiquitin protein ligase E3A)
- TPT1 (tumor protein, translationally-controlled 1)
- CSDE1 (cold shock domain containing E1)
- PTGES3 (prostaglandin E synthase 3)
- CCDC117 (coiled-coil domain containing 117)
- PFN2 (profilin 2)
- TLCD4 (TLC domain containing 4)
- GLO1 (glyoxalase I)
- WTAP (WT1 associated protein)
- SRFBP1 (serum response factor binding protein 1)
- CCT4 (chaperonin containing TCP1 subunit 4)
- HINT1 (histidine triad nucleotide binding protein 1)
- TMSB4X (thymosin beta 4 X-linked)
- FSTL1 (follistatin like 1)
- CREBL2 (cAMP responsive element binding protein like 2)
- UAP1 (UDP-N-acetylglucosamine pyrophosphorylase 1)
- OGFRL1 (opioid growth factor receptor like 1)
- IWS1 (interacts with SUPT6H, CTD assembly factor 1)
- CAV1 (caveolin 1)
- MRFAP1 (Morf4 family associated protein 1)
